CRCGN017_MCF10A.WT.HP_24H:A12
Homo sapiens, Harmonizome dataset Carcinogenome Chemical Perturbation Carcinogenicity Signatures

2,3',4,4'-tetrachloro-1,1'-biphenyl 11.33 um perturbation at 24 h in MCF10A.WT.HP (Carcinogenome)

Set type: small molecule perturbation
Association: gene-small molecule perturbation associations by differential expression of gene following small molecule perturbation
Measurement: gene expression by L1000 assay

Increased expression (14):
AGR2, GPER1, PPARG, SSBP2, GATA2, WIF1, FZD7, VGLL4, ST6GALNAC2, BZW2, CNRIP1, PDIA5, ZNF706, DES

Decreased expression (21):
- SGK1 (serum/glucocorticoid regulated kinase 1)
- OXA1L (OXA1L mitochondrial inner membrane insertase)
- DSG2 (desmoglein 2)
- DNAJA3 (DnaJ heat shock protein family (Hsp40) member A3)
- PCCB (propionyl-CoA carboxylase subunit beta)
- MT2A (metallothionein 2A)
- S100A8 (S100 calcium binding protein A8)
- NVL (nuclear VCP like)
- IGFBP7 (insulin like growth factor binding protein 7)
- HS2ST1 (heparan sulfate 2-O-sulfotransferase 1)
- ACAA1 (acetyl-CoA acyltransferase 1)
- METTL17 (methyltransferase like 17)
- DEGS1 (delta 4-desaturase, sphingolipid 1)
- SLC30A10 (solute carrier family 30 member 10)
- GMPR2 (guanosine monophosphate reductase 2)
- CD3E (CD3 epsilon subunit of T-cell receptor complex)
- PTCD2 (pentatricopeptide repeat domain 2)
- PIGK (phosphatidylinositol glycan anchor biosynthesis class K)
- TUBB4A (tubulin beta 4A class IVa)
- NUP88 (nucleoporin 88)
- HELLS (helicase, lymphoid specific)
